Set: Znf354C Repressor Inhibits Angiogenesis GSE155270 1
Species: Homo sapiens
Database: Enrichr library RNAseq Automatic GEO Signatures Human
Study: GSE155270
Set type: genes differentially expressed between conditions of a GEO RNA-seq study

Up-regulated or higher (250):
LDHB PHB1 HSPA1A MRFAP1 TLE5 LTBP1 VIM GRAMD1B PRDX1 CYB5R3 CD59 MET SNRPD2 TUBB4B CDH5 SH3BGRL SMARCA1 SACK1A FLNB CAPN2 ZBTB38 PXDN ABCC1 CAVIN1 RGS10
QSOX1 UBC SUPT16H ASPH PRSS23 RPL9 FAU ALDH1B1 H1-5 MYL12A ZNF680P1 PKM NRP1 GTPBP4 BSG HCLS1 MRTO4 MGAT5 TUBB HPCAL1 AHNAK2 SMARCC1 UBB PDIA3 SRPX
CYBRD1 RP11-302B13.5 GRN LPCAT1 SYNJ2 SOD1 MYH10 EEF1A1 EGFL7 PTPRF PPIA H4C14 SSB EIF2AK4 CSRP1 FBN2 FTH1 TPM3 C1QBP ITGA6 MT-ND6 PWP2 SIPA1L3 TMSB4X RPL23A
COTL1 H2BC10 RP11-561B11.2 RPL34 MT-CO3 LAMB1 CRTAP COL4A5 MTUS1 TFPI HSBP1 RHOC PLOD1 DNAJA1 LASP1 TBC1D2 RPL22 LGALS1 APP HNRNPA1 HSPA1B AKAP12 NQO1 DOCK1 PSAP
PTMA PGK1 ACLY DNAJB1 EPB41L3 RPL7A HSP90B1 AHNAK RPS25 ABCE1 P4HA2 SEMA3F TNIK MAP1B SLC6A15 RP11-618P13.1 MMP14 NACA ITGA3 RPS3 APLP2 AXL TPI1 ARHGDIA TMSB10
CALU PAPPA HMGA1 GNAI2 ANXA1 TBL1X SCARA3 FSCN1 REEP5 TRIB2 SUMO3 CNTNAP1 MXRA7 POLR2B CD55 CCT3 FBN1 PGAM1 TGM2 YWHAE H1-4 RPS27A TKT GAPDH RPL29
BTN3A2 FSTL1 LAMA4 PPIB ADH5 DKK3 ENO1 NIBAN2 MIF SNX7 PCYOX1 RPL3 DNAJB6 CTSB EPB41L1 EFHD2 AHSA1 ABI3BP SPARC MMP1 EHD2 SEC14L1 ZNF185 DOCK4 MTREX
CALM3 PGD RPL31 STC1 ZNF354C CCND1 PARP1 NUCB1 GLG1 RPL27A TWF2 PLAU SPTBN1 IGFBP5 ATP5F1C CTTN CD93 TUBA1B CTSL HTRA1 SELENON CNN3 H2BC3 IER5 PDE4B
NOTCH1 CD63 LOXL2 ANXA2 STIP1 HSP90AB1 PRRX1 SRSF1 DYSF LDHA MYOF RGS4 CCBE1 ANTXR1 NDRG1 PLLP EEF1G ZNF571 NAE1 HSPA8 MCAM AFAP1L1 MYL6 ITPRIP IGFBP4
COL5A2 TUBB6 PALM2AKAP2 LAMC1 PDPN SEPTIN9 S100A10 GPI RAI14 HSPH1 EIF4A1 IL7R SRGN H2BC11 RPL7 FTL TIMP1 HSP90AA1 SERPINH1 TIMP2 ZNF879 RP11-187C18.3 SLC25A6 EIF5A PAM

Down-regulated or lower (250):
AC004381.6, AC011043.1, ADNP2, AFTPH, AGBL3, AHI1, AK9, AKAP8L, ANKHD1, ANKS3, AP4E1, APLF, ASNS, ASNSD1, ATAD2, ATAD2B, ATAD5, ATOSA, ATRIP, BBOF1, BBS4, BCDIN3D, BIRC3, BLM, BLTP3B,
BMS1P1, BRAF, BRCA1, BRCA2, BRIP1, BSN, BTG2, C2CD3, CASP8AP2, CCDC157, CCDC57, CCDC66, CCP110, CCT6A2P, CCT6A3P, CDC45, CDC6, CDKL3, CDKN2AIP, CDT1, CEBPG, CELSR3, CENPU, CEP290, CEP295,
CEP95, CFAP43, CFAP57, CGGBP1, CH17-431G21.1, CH17-5A7.1, CHEK1, CLCN6, CLSPN, CMTR1, CNOT10, CNTLN, CNTRL, COG4, COQ9, CREBRF, CROCCP2, DCLRE1A, DDB2, DDX11, DDX60, DDX60L, DMTF1, DNAAF11, DNAI4,
DNAJC25, DNHD1, DNMT1, DTL, DZIP3, E2F1, E2F3, EFCAB6, EMC3-AS1, EP400P1, ESCO2, EZH2, FAM120B, FAM13B, FAM76B, FANCA, FANCD2, FERRY3, FNBP4, FNIP1, FRG1HP, GABPB2, GBA1LP, GDAP1, GEN1,
GMEB2, GORAB, GPS2, GTF2H1, GUSB, GUSBP1, HCFC2, HELQ, HELZ2, HERC2P2, HERC5, HPS5, HSD17B7P2, IFIH1, IFT70A, IFT88, ING3, INTS6, IQCH, IRF7, IRF9, KDM7A, KHDC4, KIAA0586, KIAA0753,
KIF24, KIF27, KLHL15, KRCC1, LCA5, LIF, LIG4, LMBRD2, LRRC37B, MARCHF7, MASTL, MATR3, MCM10, MCM2, MCM3, MCM5, MCM6, MCM8, MDC1, MED13, MMS22L, MRPS31P5, NCAPG, NEK9, NFX1,
NKAPD1, NOCT, NPHP1, NPIPP1, NR1D1, NR1D2, NSUN6, OTUD7B, PANK2, PAPPA2, PHF11, POLA1, POLA2, POLE, PPM1D, PPP1R21, PPP2R3C, PRKAB1, PRPF39, PSMC3IP, PTAR1, RANBP10, RBL1, RELB, RFC2,
RFC5, RGS5, RIMOC1, RMI1, RP11-22B23.1, RSPH3, RTL9, SAPCD1, SEPTIN7P2, SGO2, SIRT1, SLC7A11, SLF1, SMG1P1, SMYD4, SOCS4, SP4, SPG11, ST7L, STAG1, STAT1, STAT2, STXBP4, TAPT1, TBCK,
THADA, THAP1, THAP2, THOC1, THUMPD2, TICRR, TJAP1, TOGARAM1, TONSL, TOP3A, TRMT13, TTC21A, TXNDC16, TXNL4B, UIMC1, UNC119B, UNK, UPF2, UPF3B, USP19, USP36, USP37, USP39, WASH7P, WDR31,
WDR47, WDR62, WHAMM, XPC, YY1AP1, ZBTB21, ZBTB40, ZC3H6, ZFP3, ZGRF1, ZKSCAN2, ZNF181, ZNF195, ZNF24, ZNF252P, ZNF268, ZNF280C, ZNF335, ZNF367, ZNF441, ZNF569, ZNF620, ZNF782, ZSCAN26, ZSWIM8
